Organism: Homo sapiens
Source: CM4AI KOLF21J CRISPRi Gene Perturbation Atlas, Harmonizome

Up-regulated genes (330):
MUC5B GNAT2 MMP26 CLTRN CER1 SLC26A5 TECTA CHDH OXER1 GABRD DES CPLANE2 GABRB1 ARHGEF15 PLIN1 SLC5A2 NATD1 RNF128 KCTD13 MUSTN1 CABCOCO1 SMCO2 KRI1 SOX14 TMEM63B
ALOX15B TNNI3K MIXL1 DIAPH3 ADRA2B ZNF835 PF4V1 SHD EFHB CYP3A43 C9 TP53BP1 MCC DAPL1 CDKN2A ANXA9 SLC2A2 BLOC1S3 PDS5A SPDYA TRPM5 MUC22 KHDC1L SPINK6 GPR34
OXGR1 OSBPL7 SNAI2 TNFSF9 ADAM21 STYXL2 SPAM1 HCN3 DTNA RABGAP1L CXCL14 CHAD SEPTIN7 CDH10 CYP2C8 GLS CRYBA4 NIPAL4 ERFE MROH7 ARX ZNF280A AMBP CTSF HHAT
FNDC11 BMP8B NEURL2 S100Z VSIR ACTC1 TPBGL PSORS1C2 OTOP2 SELPLG ZNF365 PTGDR MAP7D2 TBXA2R ODAD1 NKRF PGA5 DHPS GSTM2 ILDR1 SPINK14 CD48 MAGEA4 FOXA2 ARHGAP39
GDNF LINC02798 NAA30 TMEM221 CRHR2 TEX11 KLHL1 SPDYC SYPL2 CBLIF SSC5D ZBTB42 CTSS DAND5 TMEM278 GPX2 FSD1 SCX PLA2G10 TRIM17 AKR1C1 PIGV HES3 PSORS1C1 MTRES1
SUSD2 ATP6AP2 C1orf162 CHI3L1 MYH2 LTBR KLHL4 MAPDA HLF RFESD COL12A1 ATP10B TF EMILIN1 SPEF1 FAM163A SLC16A6 SOX30 PTPRQ PCDHGA1 CSNK2A3 KLRF1 PRB3 OPRL1 CNTN2
RSPH10B OPLAH FBXO43 AQP8 GRIN1 IL11RA EFCAB8 USH1G COTL1 CATIP IL32 COL14A1 DNAJB13 SSH3 STOML1 XKR7 XKR9 PAX5 AKAP6 CISH CLEC4A SFRP5 SULF2 KLF4 NFASC
CFAP70 ADH4 GID4 ATP2B3 SYTL4 SFN MMP19 C22orf15 SMIM38 UGT3A2 KCNK15 BHLHE40 SERPIND1 SPINK2 LRRTM4 AQP1 TNFSF8 S1PR1 LAG3 SAMD4A DSCC1 SLC12A1 SMPD1 HYAL3 KCNF1
ETFB TCERG1 TNFRSF19 MACROD2 DUSP10 TWIST1 KLHL32 GDF6 ACSS1 MMS22L LIME1 KAT6B DPYSL4 OVOL3 SP4 ESRRB HSPA1L INSYN2B TMED6 ITLN2 GIPR PRG2 PYDC1 C1orf167 PLEKHN1
SPMAP2L NR4A2 BHLHA15 HTR6 STRIT1 RASGRF1 HSPB6 PCDHGB4 FAM131C SULT2B1 LCP1 CLRN1 VSX2 EPX CNTD1 SSTR1 FFAR4 MFSD6L SLC9A2 LSM14B NCMAP OR52A5 MFN1 SPI1 COL4A3
MIA GPR75 FCGR2A ANKRD61 CREB5 RBP7 FMO2 ABCG8 LRRTM2 ZNF628 ATP13A4 SATB1 AASS GLIS3 EBF4 HORMAD2 SH3GL3 CARNS1 SLC5A1 TMEM106A TRIM24 CD36 PREX2 RHAG ABRA
CDC42BPA MRC1 HEY1 ITGAM ACVRL1 TTC32 BMP6 ASCL1 STK25 PCDHB6 EEF1AKMT3 TACR1 IL6 CD53 TMEM132E DRC5 ALLC TM7SF3 SLC22A4 SCUBE3 SAPCD1 HPD LONRF2 STAB2 MDFIC
TMEM212 SLC25A34 ATPAF1 IZUMO1 SPDYE17 PRR16 MYPN CD177 ACSM5 ZNHIT6 BTN3A2 ERAP2 FAM153A TRPC6 PRSS51 HSD17B1 OR14A2 SLITRK3 AKAP14 NUBP2 MYH15 SLC39A7 CIMAP1D STMN4 DDTL
NAT2 CD52 SASS6 GPAT3 GNA15

Silenced gene: CEP350
